Organism: Homo sapiens
Source: Enrichr library LINCS L1000 Chem Pert
Set type: genes differentially expressed after treatment with a drug or compound
Resource: https://clue.io/

Up-regulated or higher (34):
ABHD4, ACSL3, ADGRG2, AURKA, BEX1, CBS, COCH, CPM, DDIT4, DLK1, DNAJB1, EFEMP1, FDFT1, FKBP1B, GPC3, GPX3, HMGCR, HMGCS1, HSPB8, HSPH1, IGFBP5, LYPD1, OXTR, PIR, RAB11FIP1,
RASGRP1, SC5D, SFTPC, SLC7A11, SNAP25, SQLE, STC2, STK26, TNNT1

Down-regulated or lower (35):
GALNT3 CALML5 KLF4 MTHFD1 CRIP2 IFITM3 VAT1 PLSCR1 TCN1 TNFSF10 DUSP4 PLAU MCM6 ADRB2 S100A9 MMP9 FXYD3 AXL SERPINE2 CPA3 PGRMC1 KRT1 DUSP6 S100A7 RFTN1
IER3 FXYD5 NREP CD58 GPI CCNE2 MCM3 UPP1 COL14A1 SDC1

Gene set: LJP005 MDAMB231 24H-radicicol-1.11
